Organism: Homo sapiens
Source: Enrichr library LINCS L1000 Chem Pert
Set type: genes differentially expressed after treatment with a drug or compound
Resource: https://clue.io/

Up-regulated or higher (122):
- ABCA3 (ATP binding cassette subfamily A member 3)
- ABHD2 (abhydrolase domain containing 2, acylglycerol lipase)
- ABR (ABR activator of RhoGEF and GTPase)
- ACAT2 (acetyl-CoA acetyltransferase 2)
- ACTB (actin beta)
- AGRN (agrin)
- AKR1C2 (aldo-keto reductase family 1 member C2)
- ALAS1 (5'-aminolevulinate synthase 1)
- ALDOB (aldolase, fructose-bisphosphate B)
- AMZ2 (archaelysin family metallopeptidase 2)
- ANKRA2 (ankyrin repeat family A member 2)
- ANXA11 (annexin A11)
- APOE (apolipoprotein E)
- ARHGAP28 (Rho GTPase activating protein 28)
- ARL4C (ARF like GTPase 4C)
- ARPP19 (cAMP regulated phosphoprotein 19)
- ARSD (arylsulfatase D)
- ATP6V0E1 (ATPase H+ transporting V0 subunit e1)
- AURKA (aurora kinase A)
- BAP1 (BRCA1 associated deubiquitinase 1)
- BATF (basic leucine zipper ATF-like transcription factor)
- BCKDHB (branched chain keto acid dehydrogenase E1 subunit beta)
- BHMT2 (betaine--homocysteine S-methyltransferase 2)
- BLTP1 (bridge-like lipid transfer protein family member 1)
- BLTP2 (bridge-like lipid transfer protein family member 2)
- BNIP3 (BCL2 interacting protein 3)
- BTF3P11 (basic transcription factor 3 pseudogene 11)
- C11orf71 (chromosome 11 open reading frame 71)
- C6orf62 (chromosome 6 open reading frame 62)
- CA12 (carbonic anhydrase 12)
- CALCRL (calcitonin receptor like receptor)
- CCDC144A (coiled-coil domain containing 144A)
- CCDC59 (coiled-coil domain containing 59)
- CCNA1 (cyclin A1)
- CCNA2 (cyclin A2)
- CCND1 (cyclin D1)
- CD1B (CD1b molecule)
- CD2BP2 (CD2 cytoplasmic tail binding protein 2)
- CDC20 (cell division cycle 20)
- CDKN2A (cyclin dependent kinase inhibitor 2A)
- CFH (complement factor H)
- CHRDL1 (chordin like 1)
- CMAS (cytidine monophosphate N-acetylneuraminic acid synthetase)
- COL18A1 (collagen type XVIII alpha 1 chain)
- COPS7B (COP9 signalosome subunit 7B)
- COPS8 (COP9 signalosome subunit 8)
- CORO1A (coronin 1A)
- CPNE6 (copine 6)
- CREBL2 (cAMP responsive element binding protein like 2)
- CREG1 (cellular repressor of E1A stimulated genes 1)
- CTNNA1 (catenin alpha 1)
- CTTN (cortactin)
- CYP2D6 (cytochrome P450 family 2 subfamily D member 6 (gene/pseudogene))
- DBR1 (debranching RNA lariats 1)
- DICER1 (dicer 1, ribonuclease III)
- DNAH3 (dynein axonemal heavy chain 3)
- DNMT3L (DNA methyltransferase 3 like)
- DSG2 (desmoglein 2)
- EDNRA (endothelin receptor type A)
- EIF3A (eukaryotic translation initiation factor 3 subunit A)
- ELK1 (ETS transcription factor ELK1)
- EMG1 (EMG1 N1-specific pseudouridine methyltransferase)
- EPS8 (EGFR pathway substrate 8, signaling adaptor)
- ETV2 (ETS variant transcription factor 2)
- FAS (Fas cell surface death receptor)
- FBXL12 (F-box and leucine rich repeat protein 12)
- FBXO42 (F-box protein 42)
- FOXC2 (forkhead box C2)
- FZD1 (frizzled class receptor 1)
- GADD45A (growth arrest and DNA damage inducible alpha)
- GBE1 (1,4-alpha-glucan branching enzyme 1)
- GHR (growth hormone receptor)
- GINS3 (GINS complex subunit 3)
- GNAQ (G protein subunit alpha q)
- GNB5 (G protein subunit beta 5)
- H2AX (H2A.X variant histone)
- H2AZ2 (H2A.Z variant histone 2)
- HMOX2 (heme oxygenase 2)
- HSPH1 (heat shock protein family H (Hsp110) member 1)
- IFI44L (interferon induced protein 44 like)
- IGHM (immunoglobulin heavy constant mu)
- IL16 (interleukin 16)
- IL17RC (interleukin 17 receptor C)
- ITGB3 (integrin subunit beta 3)
- ITPR2 (inositol 1,4,5-trisphosphate receptor type 2)
- KCNK10 (potassium two pore domain channel subfamily K member 10)
- KIF18A (kinesin family member 18A)
- MAP3K4 (mitogen-activated protein kinase kinase kinase 4)
- MAPK9 (mitogen-activated protein kinase 9)
- MELK (maternal embryonic leucine zipper kinase)
- MLLT11 (MLLT11 transcription factor 7 cofactor)
- MTERF3 (mitochondrial transcription termination factor 3)
- MTF2 (metal response element binding transcription factor 2)
- NOLC1 (nucleolar and coiled-body phosphoprotein 1)
- NPAS1 (neuronal PAS domain protein 1)
- NPAS2 (neuronal PAS domain protein 2)
- NPBWR2 (neuropeptides B and W receptor 2)
- NR0B1 (nuclear receptor subfamily 0 group B member 1)
- NR0B2 (nuclear receptor subfamily 0 group B member 2)
- NR2F6 (nuclear receptor subfamily 2 group F member 6)
- NR3C1 (nuclear receptor subfamily 3 group C member 1)
- NREP (neuronal regeneration related protein)
- NSG2 (neuronal vesicle trafficking associated 2)
- NUDCD3 (NudC domain containing 3)
- PCBD1 (pterin-4 alpha-carbinolamine dehydratase 1)
- PLS1 (plastin 1)
- PLXND1 (plexin D1)
- PMP22 (peripheral myelin protein 22)
- PNLIPRP2 (pancreatic lipase related protein 2 (gene/pseudogene))
- PRCP (prolylcarboxypeptidase)
- RETREG2 (reticulophagy regulator family member 2)
- SLC25A14 (solute carrier family 25 member 14)
- STK10 (serine/threonine kinase 10)
- STX1A (syntaxin 1A)
- TADA3 (transcriptional adaptor 3)
- TAF7L (TATA-box binding protein associated factor 7 like)
- TCP11L1 (t-complex 11 like 1)
- USP22 (ubiquitin specific peptidase 22)
- ZNF451 (zinc finger protein 451)
- ZNF512B (zinc finger protein 512B)
- ZNF586 (zinc finger protein 586)
- ZSCAN32 (zinc finger and SCAN domain containing 32)

Down-regulated or lower (72):
AASDHPPT, ACO1, ACTR2, ADAM12, ADD3, ADSL, AGK, ALX3, ARHGAP25, ARHGAP28, ARHGAP44, ASGR1, ATP2A3, ATP2C1, ATP4B, ATP9A, BHLHE40, CBS, CCDC88A, CCNP, CEP43, CEP76, CISD1, COG2, CRHR2,
CSPG5, DDX3X, DMAC2L, DPYSL3, DPYSL4, EIF4A1, FAM149B1, FBN1, FGA, FHL2, FTSJ1, GAA, GDI2, GMNN, GNAT3, H3C8, HBB, HLA-DMA, HRC, IFNA14, JMJD6, KCND3, KNG1, KNL1, LINC01565,
LPGAT1, LYRM1, MAPKAPK2, METRN, METTL4, MSH6, MYO1F, NOC2L, NOX4, NQO2, PCM1, PPAN, PTPN1, PTPRF, RFX5, RPAP1, RUVBL1, SH3BP5, TUBB6, VPS72, WDR83OS, ZNF821

Gene list: CPC009 A375 6H-trichostatin a-10.0
